Gene list: Enzalutamide
Species: Homo sapiens
Database: Enrichr library LINCS L1000 Chem Pert Consensus Sigs
Set type: genes differentially expressed after treatment with a drug or compound
Resource: https://maayanlab.cloud/sigcom-lincs/#/Download

Up-regulated or higher (245):
A2M, ADAMTS1, ADD1, AGAP1, AKR7A2, ALDH1A2, ALDH1A3, ALG8, AMD1, ANP32A, ANP32E, ANPEP, APOD, AR, ARHGAP22, ASPM, ATP11B, ATP2B4, ATP6V0E2, AURKA, AZU1, BCHE, BMI1, CAPZB, CCDC86,
CCL2, CCL4, CCNA2, CCNB2, CCND2, CD84, CDC20, CDC45, CDK2AP1, CELF2, CENPE, CENPF, CEP55, CKAP4, COCH, COL4A5, COL4A6, COPS7A, CREB3L2, CSTA, CTPS1, CXCL1, CXCL2, CXCL3, CXCL9,
DCK, DCLK1, DEGS1, DHTKD1, DICER1, DIPK1A, DLGAP5, DMXL1, DNMBP, DPYD, DTL, EFHD2, EFNB2, EHF, EIF1AY, EPN2, EREG, F13A1, FAM3C, FCER1A, FEN1, FGL2, FOXA1, FOXM1, FZD7,
G3BP1, GALNT14, GINS1, GNA15, GNAS, GPATCH8, GPER1, GRAMD4, GYG1, GZMA, GZMB, HAS2, HIRA, HMGA2, HMGB1, HMGB2, HMGN2, HNMT, HNRNPM, HOXB2, HSPA8, IDO1, IFI16, ILF2, ITGA7,
ITGA8, ITGAE, JCHAIN, KANK2, KCNN2, KCTD12, KDM1A, KDM5D, KIF20A, KIF4A, KLK2, KLK3, KPNA2, KRT19, LBR, LGR4, LMNB1, LMNB2, LMO4, LRIG1, MAF, MAGED1, MAP3K4, MCM10, MCM2,
MCM3, MCM5, MCM6, MEIS2, MRPL3, MYB, MYO10, NACC2, NCAPD2, NCAPD3, NEK2, NID1, NKX3-1, NOTCH2, NOVA1, NRIP1, NRP1, NT5E, NUSAP1, PAXIP1, PBX1, PBX3, PCLAF, PCOLCE2, PCP4,
PDGFC, PDIA3, PER2, PER3, PFKP, PICALM, PIMREG, PITRM1, PLAT, PLBD1, PLCB1, PLEKHA5, PLN, PLPP3, PMEL, PMS1, PPP2R1B, PRC1, PRKAR1A, PRKAR2B, PRPF8, PTN, PTTG1, RAB25, RACGAP1,
RAD23B, RANBP1, RASA1, RCAN2, REPIN1, RERE, RNASE3, RNASE6, RNF130, RNPS1, RPS4Y1, RRM2, RTN1, S100A8, SCN3A, SEMA3C, SEPHS1, SERPINB2, SETBP1, SFRP1, SGMS1, SH3BP4, SLC15A2, SLC4A4, SLC5A6,
SMC4, SOCS5, SOX11, SPATS2L, SPEN, SRRM1, SSH1, STK26, SUV39H1, SVIL, TACC1, TACC3, TACSTD2, TAF15, TARP, TCAF1, TGFBR3, TJP2, TLR4, TMEM158, TMEM185B, TNC, TOP2A, TOP2B, TPX2,
TRAPPC3, TRIP13, TRMT5, TUBB, TUBB4B, TYMS, UBE2C, UBE2S, UBE3C, UCK2, UPF2, XYLT1, YBX3, YKT6, YLPM1, YME1L1, YWHAH, ZEB2, ZMIZ1, ZWINT

Down-regulated or lower (244):
ABCC5, ABHD4, ABLIM1, ACKR3, ACYP2, ADGRG2, ADIRF, ADM, ANO10, APBB2, AQP1, AQP3, AREG, ASS1, ATF3, ATP6V0B, ATP6V0E1, ATP6V1G1, BAG1, BCAT1, BGN, BUD31, CA2, CAMLG, CCND3,
CD48, CD52, CD55, CDKN1A, CDKN1C, CEBPB, CHI3L1, CHMP2A, CHMP5, CHN1, CLIC5, CLTB, CNIH4, CNN2, COL10A1, COL11A1, COQ8A, COX5B, COX7A1, COXFA4, CRABP1, CREB3, CREM, CRIP2, CTH,
CTSD, CTTN, CXCL14, CYB5R1, CYP51A1, DAXX, DCPH1, DDIT4, DEFB1, DHCR24, DNAJB4, DNAJB9, DNAJC12, DSG3, DYNLT3, EEF1A2, EFNA1, EFNA3, EIF3G, ELOB, ERG, ETNK1, EVI2A, EZR, FABP4,
FADS3, FDXR, FSTL3, FTH1, GADD45A, GADD45B, GALNT6, GAS1, GCC2, GCH1, GPM6B, GPR137B, GPX2, GPX4, GUK1, HBB, HBP1, HERPUD1, HMOX1, HSD17B7, HSPA2, HSPA4, HSPA6, ICAM2, ICAM3,
ID2, IER5, IFI6, IFIT1, IGF1R, IGFBP2, IL32, INHBB, IRF7, ISCU, ISG15, ITGA6, ITGB1BP1, ITM2C, JUNB, KLF6, KLHL24, KRT20, KRT23, LAMA3, LBH, LBP, LCMT1, LEFTY1, LGALS4,
LPL, LTB, LY75, MAGED2, MAL, MFAP3L, MGLL, MICB, MMP11, MPC1, MRPS16, MSMO1, MT1F, MT1M, MTUS1, MXI1, NDUFB11, NDUFB5, NEBL, NEDD9, NEU1, NFATC3, NFIL3, NHERF1, NINJ1,
NNMT, NOSIP, NPTX2, NRBF2, NUPR1, OSER1, PCK2, PDK4, PELI1, PFKL, PIGP, PLAAT3, PLLP, POLD4, PPOX, PSAT1, PXMP2, RAB11FIP1, RAB9A, RABAC1, RALA, RARRES2, RASGRP1, RBM34, RETREG1,
RGCC, RGS3, RHOB, RNF103, RNF187, RPL36, RPS27L, RRAGD, RRAS2, RUNX3, SARAF, SCD, SCGB1A1, SCGB2A2, SDC1, SERPINA3, SGK1, SHB, SHC1, SIK1, SLC12A2, SLC1A1, SLC30A1, SLC31A2, SLC38A1,
SLC38A2, SLC39A8, SLC3A2, SLPI, SPP1, SRGN, STC2, STK10, STN1, SULT1A1, TCIM, TDO2, TFF1, TFRC, THEMIS2, TMEM160, TMEM204, TNIP1, TNNC1, TNNT1, TOB1, TPD52, TPD52L1, TRAM1, TRIB3,
TSC22D3, TSPAN13, TUBA4A, TWIST1, TXNIP, UBE2B, UBL5, UCHL1, UCP2, UPP1, UQCR11, VPS28, WBP1L, WIF1, WIPI1, XBP1, YPEL5, ZMAT3, ZNF423
